Silenced gene: AK6
Species: Homo sapiens
Database: CM4AI KOLF21J CRISPRi Gene Perturbation Atlas, Harmonizome

Up-regulated genes (232):
LOXHD1, BEAN1, TAT, TBCE, NLRC5, DGCR6L, C17orf113, OLIG1, DCX, SLC6A3, TMEM86A, ART4, SLCO2B1, XKR3, AGTR1, PARVG, CIBAR2, AGXT2, C2orf78, CSAG3, SIN3B, LDHC, F5, GALNT15, ACER1,
CC2D2A, MRLN, SPRR2A, PAX6, SLC6A4, TMEM40, LGALS14, TLE5, OR52H1, XKRX, JAML, ANKRD61, IGFBP1, PTGIS, IFI16, SMPX, POSTN, KNL1, C9, MEIG1, PLA2G5, TMEM184A, ZBTB34, H4C14, LILRA5,
AJM1, OR56A3, NUDCD1, SH3TC2, RTN4R, PPP1R3G, OXER1, FMO1, SEL1L2, HPX, TAF9B, NOTCH4, NECTIN4, MYMK, SH2D6, CCL27, DHRS12, ENPP6, ZNF621, SCGN, ARRDC3, H3C1, WFDC10A, ATP5PF, LANCL3,
ACP4, NUDT6, S100B, C2CD4D, TTLL8, CFI, KLRK1, C9orf43, HNRNPF, EPPIN, NOP2, EQTN, CCDC158, CFAP221, CWC22, SLC45A1, SLA2, HCRTR1, HEATR5B, WNT3A, SH3TC1, CD53, GBP6, SEPTIN2, CCDC9B,
SPMIP3, GPR37L1, SEMA3G, FOXL1, MAJIN, IDI2, GPR85, UTS2B, TRARG1, PLEKHS1, TIMP2, COPG2, BPIFC, H1-2, TYMP, KLF1, KLHL1, LAMP5, PDCD7, KLK14, PLA2G4D, CXCL17, CITED1, FAM209A, CCDC170,
H3-3B, PYGL, NRSN1, SPOCD1, TNS4, CYP2F1, PLEK2, PNMA6F, GDPD3, DDX28, PTPRH, SMIM43, FAM171A1, TBX21, SPINT2, MSLN, SERPINA12, KCNH3, KLHL41, AGBL1, KCNT1, HES3, TRPM2, CFAP126, DPF3,
PTH2, CALR3, SLC17A6, C20orf204, DGCR6, GBX2, AGT, ADRA1B, SCARF1, SLC17A7, BTNL9, PLXNA3, ANXA10, NACA2, CYP1A2, CEP131, SAMD15, NT5DC4, MBOAT4, HPCAL4, TMEM45B, SHE, DHFR2, TPPP3, MDFIC2,
PEAR1, VGF, MRAP, SDR16C5, IL17B, IL40, TAS2R19, PLEKHA6, TPPP2, LYAR, CSF1R, GPRC5A, LIPH, FAM110D, CCR6, MYO16, ALG10B, TIPRL, ZNF572, MANF, BCO2, VKORC1L1, SPDYE18, MYZAP, CUTC,
EXOC7, INSM1, CHRM4, S100A3, BFSP2, EIF3I, ITGA11, SLC17A5, TBC1D21, CASP5, ADTRP, CDH5, WAS, C1QTNF1, ANXA13, C1orf162, ZNF467, GDF10, TMEM38B, NEK11, CAPS, UQCR11, HUS1B, SPRR1B, LTF,
ATG9B, CFAP43, SLC6A1, PRB3, HDAC8, LHX6, DLL4
